# CRCGN015_MCF10A.TP53.M_24H:I04

Organism: Homo sapiens
Source: Harmonizome dataset Carcinogenome Chemical Perturbation Carcinogenicity Signatures
Set type: small molecule perturbation
Association: gene-small molecule perturbation associations by differential expression of gene following small molecule perturbation
Measurement: gene expression by L1000 assay

monoethylhexylphthalate 100.97 um perturbation at 24 h in MCF10A.TP53.M (Carcinogenome)

Increased expression (74):
- GARRE1 (granule associated Rac and RHOG effector 1)
- RELB (RELB proto-oncogene, NF-kB subunit)
- ABHD6 (abhydrolase domain containing 6, acylglycerol lipase)
- ADO (2-aminoethanethiol dioxygenase)
- CASP2 (caspase 2)
- TCTN1 (tectonic family member 1)
- E2F2 (E2F transcription factor 2)
- CDK19 (cyclin dependent kinase 19)
- MYLK (myosin light chain kinase)
- ARID5B (AT-rich interaction domain 5B)
- SSR3 (signal sequence receptor subunit 3)
- TLR4 (toll like receptor 4)
- ID2 (inhibitor of DNA binding 2)
- MTA2 (metastasis associated 1 family member 2)
- CERK (ceramide kinase)
- CYP26B1 (cytochrome P450 family 26 subfamily B member 1)
- PLEKHB1 (pleckstrin homology domain containing B1)
- NRBF2 (nuclear receptor binding factor 2)
- OXSR1 (oxidative stress responsive kinase 1)
- KLF10 (KLF transcription factor 10)
- ZNF286A (zinc finger protein 286A)
- LGR5 (leucine rich repeat containing G protein-coupled receptor 5)
- EIF2S3 (eukaryotic translation initiation factor 2 subunit gamma)
- ACTA2 (actin alpha 2, smooth muscle)
- SRSF6 (serine and arginine rich splicing factor 6)
- THRAP3 (thyroid hormone receptor associated protein 3)
- CCL2 (C-C motif chemokine ligand 2)
- TSPAN8 (tetraspanin 8)
- NKX2-2 (NK2 homeobox 2)
- IARS2 (isoleucyl-tRNA synthetase 2, mitochondrial)
- TRIM25 (tripartite motif containing 25)
- NOD2 (nucleotide binding oligomerization domain containing 2)
- KDM7A (lysine demethylase 7A)
- ASH1L (ASH1 like histone lysine methyltransferase)
- CALCB (calcitonin related polypeptide beta)
- CEPT1 (choline/ethanolamine phosphotransferase 1)
- SORD (sorbitol dehydrogenase)
- APBB2 (amyloid beta precursor protein binding family B member 2)
- BPIFA1 (BPI fold containing family A member 1)
- ERCC2 (ERCC excision repair 2, TFIIH core complex helicase subunit)
- SOCS6 (suppressor of cytokine signaling 6)
- DKK2 (dickkopf Wnt signaling pathway inhibitor 2)
- GUF1 (GTP binding elongation factor GUF1)
- STT3A (STT3 oligosaccharyltransferase complex catalytic subunit A)
- JAKMIP2 (janus kinase and microtubule interacting protein 2)
- PMP2 (peripheral myelin protein 2)
- TMEM209 (transmembrane protein 209)
- WSB2 (WD repeat and SOCS box containing 2)
- MAFB (MAF bZIP transcription factor B)
- GMIP (GEM interacting protein)
- GTF3C4 (general transcription factor IIIC subunit 4)
- GOLPH3 (golgi phosphoprotein 3)
- NPR2 (natriuretic peptide receptor 2)
- TLR6 (toll like receptor 6)
- CKAP2 (cytoskeleton associated protein 2)
- THAP11 (THAP domain containing 11)
- FOXRED2 (FAD dependent oxidoreductase domain containing 2)
- DCBLD2 (discoidin, CUB and LCCL domain containing 2)
- RAB4A (RAB4A, member RAS oncogene family)
- PSENEN (presenilin enhancer, gamma-secretase subunit)
- DSG1 (desmoglein 1)
- MCUR1 (mitochondrial calcium uniporter regulator 1)
- MNT (MAX network transcriptional repressor)
- PTPRE (protein tyrosine phosphatase receptor type E)
- MSX1 (msh homeobox 1)
- VANGL1 (VANGL planar cell polarity protein 1)
- PAQR6 (progestin and adipoQ receptor family member 6)
- APBB1IP (amyloid beta precursor protein binding family B member 1 interacting protein)
- MDM4 (MDM4 regulator of p53)
- LYRM1 (LYR motif containing 1)
- RAB3D (RAB3D, member RAS oncogene family)
- BCL3 (BCL3 transcription coactivator)
- HSPB1 (heat shock protein family B (small) member 1)
- MAPK6 (mitogen-activated protein kinase 6)

Decreased expression (51):
TUBB6 HOXA5 HAT1 HMG20B COTL1 PCNA TNIP1 CHIC2 NSDHL BID RPS5 PPIC CENPX AURKA NRIP1 TKT TCEA2 CETN2 DEPP1 CSRP1 S100A8 DND1 BCAP31 FAM193B TSC22D3
PANK4 MSMO1 CIRSR CLIC2 DCXR CYP2E1 BHMT2 CDS2 DDX41 BFAR GPX3 CENPI GPS1 PXDC1 E4F1 ISYNA1 MACO1 HOXB2 XKR8 HYI SUPV3L1 ARMC7 DDX23 TENT4A HOXA7
EXOSC10
